Set: CPC003 PC3 24H-butoconazole-10.0
Species: Homo sapiens
Database: Enrichr library LINCS L1000 Chem Pert
Set type: genes differentially expressed after treatment with a drug or compound
Resource: https://clue.io/

Up-regulated or higher (14):
- SNCA (synuclein alpha)
- VIPAS39 (VPS33B interacting protein, apical-basolateral polarity regulator, spe-39 homolog)
- ANKRD12 (ankyrin repeat domain 12)
- HLTF (helicase like transcription factor)
- APEH (acylaminoacyl-peptide hydrolase)
- CDHR1 (cadherin related family member 1)
- ADH5 (alcohol dehydrogenase 5 (class III), chi polypeptide)
- GRID2 (glutamate ionotropic receptor delta type subunit 2)
- EP300 (EP300 lysine acetyltransferase)
- POU5F1P4 (POU class 5 homeobox 1 pseudogene 4)
- CROCC (ciliary rootlet coiled-coil, rootletin)
- CD81 (CD81 molecule)
- HLF (HLF transcription factor, PAR bZIP family member)
- CLN3 (CLN3 lysosomal/endosomal transmembrane protein, battenin)

Down-regulated or lower (10):
- PGAM1 (phosphoglycerate mutase 1)
- IGFALS (insulin like growth factor binding protein acid labile subunit)
- DNMT1 (DNA methyltransferase 1)
- TCP10L3 (t-complex 10 like 3 (pseudogene))
- TBC1D1 (TBC1 domain family member 1)
- DCSTAMP (dendrocyte expressed seven transmembrane protein)
- SFRP1 (secreted frizzled related protein 1)
- NOX1 (NADPH oxidase 1)
- CUL9 (cullin 9)
- IPO9 (importin 9)
